Indibulin
Homo sapiens, Enrichr library LINCS L1000 Chem Pert Consensus Sigs

Set type: genes differentially expressed after treatment with a drug or compound
Resource: https://maayanlab.cloud/sigcom-lincs/#/Download

Up-regulated or higher (240):
ABCC10, ABCC3, ACTN1, ACTN4, ADCY1, AIMP2, AMIGO2, ANKRD27, ANXA3, ARHGAP29, ARL4A, AURKA, AXL, BASP1, BIRC5, BOP1, BPI, BUB1, C1QA, CAD, CAP2, CAV1, CAV2, CAVIN1, CCN1,
CCNB1, CCNB2, CD14, CD44, CD53, CDA, CDC20, CDC42BPB, CDCP1, CDR2L, CEACAM8, CENPE, CHST15, CLDN3, CLIC3, CNIH4, COCH, COL18A1, COL4A5, COL4A6, COTL1, CPVL, CSGALNACT1, CTSZ, CUL1,
CUX2, CXCL1, CXCL2, CXCL3, CYTL1, DDX10, DDX39A, DEFA4, DENND5A, DIRAS3, DKK3, DLC1, DLGAP5, DLK1, DUSP7, EBNA1BP2, EIF3B, EIF5B, EMC8, EPHA2, EPS8L2, EREG, ESF1, F3, FAM171A1,
FASTKD1, FBL, FCN1, FLNB, FOSL1, FOXA2, FSTL1, FXYD5, GAL, GAR1, GAS6, GATA2, GLIPR1, GNAS, GPD1L, GPR171, GPRC5B, GRB14, GREB1, GSPT1, GTF3A, HACD1, HMBS, HRAS, IARS2,
IFRD2, IGFBP1, IKZF1, INAVA, INHBB, IRS1, ITGA3, ITGA6, ITGB4, JADE2, JARID2, JMJD6, KAZN, KIF14, KIF20A, KIF23, KPNA2, KRT18, KRT7, KRT81, L1TD1, LAMA5, LAMB1, LAMC2, LAPTM4B,
LARP1, LARS2, LEFTY1, LSM5, LSM7, MAMLD1, MAP4K4, MARCKS, MDN1, MGLL, MICAL2, MLPH, MMP9, MPHOSPH6, MRPL2, MS4A3, MT1E, MT1F, MT1G, MT1H, MT1HL1, MT2A, MTIF2, MYH9, MYO5A,
MYOF, NACC2, NAP1L3, NDC80, NELL2, NETO2, NLE1, NNMT, NOP16, NPM3, NRP1, NT5E, NVL, OLFM4, OXTR, P3H2, PAM16, PEG3, PFDN4, PHLDA1, PHLDA2, PIEZO1, PLA2G2A, PLAC8, PLK1,
PMM2, PNMA8A, PNO1, PODXL, POLR3E, POLR3G, PPP1R14B, PRG2, PRKCA, PRMT1, PSMA7, PSRC1, PTGER2, PTX3, RAI14, REXO2, RHBDF2, RIOX2, RPIA, RPL26L1, RPP40, RRBP1, RRP1B, RRS1, S100A12,
SATB2, SDC1, SERPINA5, SERPINE2, SLC39A8, SLC7A5, SLIRP, SLTM, SMARCA4, SNRPF, SPDL1, SSBP1, ST6GAL1, STAR, TAGLN, TAL1, TARBP1, TCL1A, TFF1, TGFB1, TGM2, THBS1, TIMM13, TIMP1, TMEM158,
TNFRSF12A, TPM1, TPM4, TRAPPC3, TRIB2, TSEN2, TSPAN4, TUBA4A, UBE2S, USP7, WDR77, WT1, WWC1, ZNF512B, ZNF91

Down-regulated or lower (248):
FDFT1, ADAM28, RBBP4, IFI44L, CPD, GPNMB, FRY, CASP7, VPS72, MAPK1, SSPN, UBE2C, ECM2, FGG, GAS1, TOPBP1, WFDC2, CTSK, GATM, GEM, BNIP3, ASPN, HLA-F, SLBP, LAMP3,
TMED10, CYP4B1, TSC22D1, RFC5, TRIB1, ALDOC, NOP53, PCLAF, BTG2, MCM6, MAGED1, ADA, PTN, NDRG2, DEPP1, UBQLN2, GPX2, GLUL, PDK3, CPA3, MORC4, C1R, OSER1, TCN1, TYMS,
HADH, HELLS, COL3A1, IKBKE, IL17RB, RAD9A, IFNGR1, LGALS9, STATH, ZBED1, CFB, PDGFD, IDH2, MCM5, DERA, NDRG1, SERPINB3, ISG15, IDH1, TXNIP, UCP2, IFIH1, CSTA, NTRK2, SYT1,
P4HA2, NISCH, MGP, NXT2, MX1, DDIT3, TOMM70, GREM1, BBOX1, HBP1, HLA-B, P4HA1, SCD, OAS2, MTHFD2, WEE1, SPRR3, DDX60, NME5, ACKR3, ASCL1, YPEL1, TCIM, KCNJ2, ZWINT,
ACTL6A, PCNA, RRAGD, TNFAIP6, EAPP, BTG1, CD99, TAF7, HSDL2, PLS1, NR3C1, YPEL5, AKR1C3, UBE2A, SEL1L3, RAD51AP1, SNAP23, MCM2, RPS4Y1, ADH1B, PGK1, IFIT1, PEX11B, RRM2, LUM,
SPATS2, HSPA1A, CHEK2, MMP7, TSPAN6, CASP2, LYZ, DBI, EGFL6, HILPDA, KDELR3, USP18, ASS1, UBR7, STAT1, SHOX2, HPGD, TOP2A, TNFAIP2, C1S, FABP7, CXCL14, RETREG1, PIR, DHX40,
KDM5D, DNAJB1, SAT1, SLC25A1, DCUN1D4, CRIP1, CTTN, CDK1, TBX3, SLC2A3, ABHD4, PDGFRL, CDC45, THBS2, AMACR, CEACAM5, CDK2, ROBO1, CYB5A, TFF3, SFTPB, COL5A2, DAZAP2, TMEM38B, BNIP3L,
DTL, NREP, CRYL1, DAD1, INSIG1, RNMT, IRF9, SOX4, PSAP, DNAJB9, HEY1, NUSAP1, TFDP2, ASNS, RASGRP1, SFTPA2, PFDN5, CCNE2, ATP1B1, CD52, PPP1R3C, AKAP12, GUCY1A1, APOBEC3G, GNPDA1,
AQP3, SERPINB4, GK, PCSK5, IL1R1, HLA-DQA1, FIS1, HMGCS1, IFI44, DCAF16, C1QTNF3, HBB, TM7SF2, KLHL24, MSMO1, HSPA6, DCN, ATF3, MYBPC1, FMO5, CXCL10, ATAD2, IGFBP5, ABHD3, TMEM45A,
ENO2, SPON2, KRT13, CCNG2, IFI6, PLTP, HOPX, OAS1, PRPF4, PFKL, PTBP3, KCNJ15, MXI1, RNF128, MX2, MME, DDIT4, TMEM106C, ARID5B, HOXA5, SPINK1, CYP1B1, TUFT1
